Carbidopa (monohydrate)_A-172
Homo sapiens, Harmonizome dataset Tahoe Therapeutics Tahoe 100M Perturbation Atlas

Carbidopa (monohydrate) perturbation in A-172 cell line (Tahoe Therapeutics)

Set type: drug perturbation
Association: gene-drug perturbation associations by differential expression of gene following drug perturbation
Measurement: gene expression by RNA-seq

Increased expression (100):
ABCA1 DLG1 KCNMA1 TRIO NDRG1 SERPINE1 SPARC AKT3 NAV2 GBE1 FNDC3B ELL2 KLF7 CD109 FLNB P4HA1 MMP12 BHLHE40 OGA AGPAT5 SLC39A11 HIVEP2 SH3BP5 FBXL7 ZEB1
BNIP3L DTNA PRELID2 ZFP36L1 RSAD2 AUTS2 CYLD HELZ ESYT2 INSIG2 FNIP1 TNFRSF10B PICALM TANC2 PODXL AGAP1 ZNF292 SPAG9 SETD5 ERO1A MX2 MDM2 RNF168 YEATS2 MYOF
MSI2 ATP13A3 UBC SLC8A1 SSBP2 COL8A1 RHOBTB3 SDK1 DDX60L NGLY1 CHD1L FBXL2 SBF2 IFIT2 RBMS3 MLLT10 SLC6A6 TRPM7 IFIH1 REV3L RUNX1 YWHAQ CDH2 ANKRD11 DPYSL2
SOCS5 HIP1 KIF13A NT5C2 INSIG1 RNF24 DENND5A ZNF207 NBEAL1 PARP14 LRRC49 CNOT2 MAP3K2 ARHGAP12 ANKRD36 EGLN1 PFKFB4 KIAA1217 USP3 SLC38A1 MXI1 TNKS HSPA5 NCOR2 BACE2

Decreased expression (100):
TMSB10, MT2A, ADAMTS6, HLA-B, GAPDH, COL3A1, FTL, VIM, GLIS3, B2M, ITGB1, PRRC2C, POTEF, EIF1, VCL, ABL2, MAP1B, POLR2A, RPL36, IFITM1, CSTB, JMJD1C, RPL23, COL1A2, HNRNPH1,
HLA-A, HSP90AB1, HSP90AA1, RPS3, RPLP1, S100A11, FBN1, RABGEF1, ENO1, RPL28, EXT1, PTMA, RPLP2, S100A4, ID1, CALM1, RPL12, HLA-C, RPS6, YWHAE, CTSB, LOC112694756, EEF2, CAVIN1, DDX5,
FBXO11, PARD3, TPM4, DOCK5, ACTG1, ENAH, S100A6, EGR1, IFITM3, RRBP1, RPS8, RPS19, PPFIBP1, APP, KCNQ5, RPL32, TXNRD1, GNAI2, WWTR1, RPL35A, GNAS, CYTH3, EIF5B, BSG, HDLBP,
SERF2, TM4SF1, BOD1L1, RPS14, TFPI, ARHGAP5, NPR2, LMNA, PALM2AKAP2, COL5A2, HSPB1, STC1, SRRM2, CALU, RPS21, ARL6IP1, CALM2, AKAP13, TXNIP, SH3KBP1, GOLGA2, CDK13, CAP1, ATP1B3, ATP5F1E
